Perphenazine
Homo sapiens, Enrichr library LINCS L1000 Chem Pert Consensus Sigs

Set type: genes differentially expressed after treatment with a drug or compound
Resource: https://maayanlab.cloud/sigcom-lincs/#/Download

Up-regulated or higher (247):
FOXO3, LAMTOR3, RGS1, ELOVL5, FASN, CSF3R, IMPA2, KLK11, IDI1, TLR2, MMP19, TGFBR3, FDPS, PEPD, CTSA, ACKR3, CHI3L1, AGTR1, SLC31A2, PIK3IP1, DUSP5, KLK7, CAPN2, IRAK3, EMP3,
THEMIS2, SLA, AOX1, ZFP36, SREBF2, MGST3, UAP1L1, CFD, HMGA2, WIPI1, IDH1, SLC1A3, LSS, HMGCS1, AHNAK, S100A10, PRUNE2, JADE2, HOMER3, INSIG1, SULT1C2, THBS2, CRYBG1, SLCO4C1, DUSP3,
DBI, TMEM135, RBM47, RBPMS, ATP6V1C1, ACAT2, GNPDA1, ASAH1, ATP6V1B2, BASP1, NCF2, SQSTM1, NEU1, PHYH, JUND, CETN2, ALCAM, ADH1B, OLFML2B, CCN3, C5AR1, RORA, CDC25B, EVI2A, WDR19,
BAALC, PNPLA3, MYB, TPP1, CHRDL1, BHLHE40, COLEC12, NSDHL, VSIG4, IL1RN, BNIP3L, CBLB, DHCR7, GUCY1B1, CYP4B1, CRISPLD2, NPC1, IL1R1, NPC2, RAB29, PANK3, FOXN3, LPIN1, SQLE, GLOD4,
FTH1, HECA, FAP, S100A14, TCEAL4, FADS2, ERG28, NFKBIA, CRIP1, IRAK1, LDLR, S100A8, IFI30, SH3TC1, CD9, CLN3, TMT1A, MCOLN1, ARL4C, IFITM1, ACSL3, CD163, CCN5, SH3BP5, CPVL,
VCAN, SLC2A6, FAM50A, IL6R, PPL, LAMP2, GAB2, HMGCR, ALDH3A2, HS1BP3, ZBTB16, RAP2A, PLIN2, TPSAB1, POR, MAP4K4, SRPX, KLF6, ME1, CYP51A1, CST1, KLK10, ZFP36L2, SDCBP, FDFT1,
NUPR1, FADS1, LY96, RRAGC, FKBP5, CLIC5, SPON2, RAB9A, GPR137B, SLCO3A1, HOPX, GLUL, MSMO1, AMDHD2, APOD, PLEKHM1, TJP2, TFPI, DCLK1, AK4, LAMP1, INSR, CEBPD, TPPP3, OSBPL1A,
HMOX1, DHCR24, QPRT, SAP30, MGAT4B, SERINC5, F13A1, CCNG2, KLHL24, MVD, MYO1D, ABHD2, TACSTD2, DPYSL2, MAFB, KLK6, PLA2G15, HEXB, GM2A, STX3, SCNN1A, CFB, GAS1, PMAIP1, FAR2,
SC5D, ANKRD10, NPL, PLAAT3, DPP4, NAV2, LPCAT1, SLC19A2, HSD17B7, ITPR3, MME, ACACA, VAT1, GPNMB, DOK5, TM7SF2, FPR1, PER1, NOTCH2, DRAM1, TM4SF1, GEM, S100A11, CDK4, CSTB,
RAB32, TKT, EMP1, TSC22D3, ITGA5, NAMPT, ARL8B, ARMCX1, AHNAK2, FCGR2A, IRS2, SCD, RRAGD, OPTN, SLC7A7, NACC2, EBP, KLF9, HBP1, DPYSL3, ACSL1, HSD17B14

Down-regulated or lower (245):
A2M, ABCG1, ABCG2, ACSL5, ADAM19, AKAP7, AKAP9, ALDH1A1, ALDH1A2, ALDH5A1, AMIGO2, AMOTL2, APBA2, APLP1, APOC2, AQP8, ARHGEF2, ARPC5L, ASNS, ATF3, BAMBI, BCHE, BDNF, BEX1, BTBD3,
BTG3, CA2, CACNA1A, CADM1, CALR, CCL2, CCN1, CCN2, CCND3, CD19, CD38, CD83, CD96, CDC20, CDC25A, CDC6, CHAC1, CHGB, COL2A1, COL3A1, COL4A5, CPE, CRLF1, CSRP2, CTH,
CXCL8, CXCL9, CYBA, CYP24A1, CYTL1, DGUOK, DHFR, DHRS11, DHRS3, DKK1, DLC1, DLX5, DNAJB1, DST, DUSP6, EEF1A2, EGR1, EIF5A, ENTPD3, EPB41L4B, EREG, ESR1, FBLN5, FKBP11, FOSB,
FOSL1, FOXL2, GABRP, GADD45A, GOT2, GRIA2, GSTM3, GZMA, GZMB, HBEGF, HERPUD1, HES1, HGD, HHEX, HLTF, HSD17B2, HSP90B1, HSPA5, HSPB6, HYOU1, ID1, ID3, IDO1, IER2, IER3,
IFRD1, IGLL1, IL6, INA, INHBE, INPP5F, ISYNA1, ITM2C, JCHAIN, JUN, JUNB, JUP, KLF10, KRR1, KRT16, KRT18, KRT7, KRT81, LAMB1, LEFTY1, LGALS3BP, LIMA1, LRRC17, LRRN3, MAP2K6,
MARCKSL1, MBNL2, MCM5, MET, MLLT11, MMP12, MMP9, MOCOS, MPPED2, MRPS10, MS4A12, MSX1, MYBL1, MYCBP, NAV3, NDRG2, NELL2, NES, NPTX1, NR4A2, NUP88, OLFM1, OLFM4, ORC5, OVGP1,
P3H2, PARM1, PDE4D, PDE8B, PDGFD, PDGFRA, PDIA3, PDIA4, PEG3, PGF, PLAUR, PLOD2, PLS3, POLG2, POLR3B, POP5, POU2AF1, PRAME, PRDX2, PRKACA, PRKACB, PRMT1, PRPS1, PSAT1, PSG5,
PSMC3IP, PSPH, PTCH1, PTGS2, PTP4A1, RAI14, RASA1, RBP1, RCAN1, RELN, RGS4, RGS5, RPA2, RRBP1, RRM2, RTN1, S100P, SCGB2A1, SDF2L1, SEL1L3, SEMA5A, SFRP1, SHCBP1, SLC25A4, SLC2A1,
SLC35B1, SLC4A4, SLC7A5, SMAD3, SMARCA2, SMURF2, SOSTDC1, SPATA20, SPRED2, SRPRA, STC2, STK17A, STX18, SYNE1, TCN1, TENT5C, TES, TESC, TFPI2, TGFA, TIPIN, TMEM168, TMEM47, TMPO, TMSB15A,
TNFRSF11B, TOX, TRA2A, TRHDE, TSPAN13, TSPAN7, TXNDC9, UBE2S, UGT2A3, UPK1B, VLDLR, VPS45, VRK2, WIF1, WNT5A, XBP1, YRDC, ZCCHC8, ZNF274, ZWINT
